Organism: Homo sapiens
Source: Enrichr library LINCS L1000 Chem Pert
Set type: genes differentially expressed after treatment with a drug or compound
Resource: https://clue.io/

Up-regulated or higher (105):
AASS, ABR, ACTG1, ADCY2, ADH5, ADSL, AKT2, ALOX5AP, ANK1, APMAP, APOE, ARFGAP1, ARMH3, ARSD, ASRGL1, ATP1B1, ATP6V0A1, BAIAP3, BAP1, BCKDK, BCL10, BCL7C, C2CD5, CAPRIN1, CBLL1,
CCL25, CCND2, CD3E, CDC14B, CDH3, CDHR1, CEP76, CHAC1, CHRNG, CLPX, COPS7B, CORT, CPD, CRK, CSF3R, CYP2E1, DAPK1, DENR, DKFZP434A062, DNMT1, DNMT3L, DOCK6, DPT, EI24, ENPP1,
EXOSC4, FAM149B1, FAM168A, FAM53C, FBXL12, FBXO7, FBXO9, GYS1, H2BC4, H2BC8, HEG1, HLA-DRA, HMOX1, HTR5A, HUNK, HUS1, IDUA, IGHM, IL17RC, IMPDH1, IPPK, ITGA4, JAG2, JMJD7, KAT8,
KCNMA1, KDM4A, KLHL27, KRT5, LAMP2, MLF1, MPZL1, MRM2, NALF2, NOSIP, NOTCH1, NPAS2, P2RY2, PGAM1, PLA2G2E, PLCE1, PPIA, PSMC6, PTPN21, RELB, SFRP1, SLC25A13, TANK, TAX1BP1, TBC1D1,
TRIM13, TSKU, TXNRD1, XK, ZNF407

Down-regulated or lower (54):
- BMP1 (bone morphogenetic protein 1)
- CEP85 (centrosomal protein 85)
- CSNK1A1 (casein kinase 1 alpha 1)
- GRM1 (glutamate metabotropic receptor 1)
- ZNF451 (zinc finger protein 451)
- BPESC1 (blepharophimosis, epicanthus inversus and ptosis candidate 1)
- CDK10 (cyclin dependent kinase 10)
- RXYLT1 (ribitol xylosyltransferase 1)
- EIF5A (eukaryotic translation initiation factor 5A)
- FAT1 (FAT atypical cadherin 1)
- HOXA10 (homeobox A10)
- API5 (apoptosis inhibitor 5)
- CLDN11 (claudin 11)
- PTPRK (protein tyrosine phosphatase receptor type K)
- CEP57 (centrosomal protein 57)
- ZNF821 (zinc finger protein 821)
- ANGPT2 (angiopoietin 2)
- GOSR2 (golgi SNAP receptor complex member 2)
- ARL1 (ARF like GTPase 1)
- CDH1 (cadherin 1)
- CLTB (clathrin light chain B)
- UBE3C (ubiquitin protein ligase E3C)
- ATP2A3 (ATPase sarcoplasmic/endoplasmic reticulum Ca2+ transporting 3)
- BCL7A (BAF chromatin remodeling complex subunit BCL7A)
- CLINT1 (clathrin interactor 1)
- QTGAL (queuosine-tRNA galactosyltransferase)
- ARMC9 (armadillo repeat containing 9)
- CAPNS1 (calpain small subunit 1)
- ASAP3 (ArfGAP with SH3 domain, ankyrin repeat and PH domain 3)
- AKR1C1 (aldo-keto reductase family 1 member C1)
- NIPSNAP1 (nipsnap homolog 1)
- CALM1 (calmodulin 1)
- EIF4EBP1 (eukaryotic translation initiation factor 4E binding protein 1)
- ECEL1 (endothelin converting enzyme like 1)
- ATXN7L1 (ataxin 7 like 1)
- CTNND1 (catenin delta 1)
- BHMT2 (betaine--homocysteine S-methyltransferase 2)
- RC3H2 (ring finger and CCCH-type domains 2)
- ADCK2 (aarF domain containing kinase 2)
- COBLL1 (cordon-bleu WH2 repeat protein like 1)
- CCND3 (cyclin D3)
- EED (embryonic ectoderm development)
- CASP6 (caspase 6)
- SLC35F6 (solute carrier family 35 member F6)
- TMEM267 (transmembrane protein 267)
- ZNF862 (zinc finger protein 862)
- LHX1 (LIM homeobox 1)
- NCK2 (NCK adaptor protein 2)
- CAPRIN1 (cell cycle associated protein 1)
- ARHGAP15 (Rho GTPase activating protein 15)
- PTK2 (protein tyrosine kinase 2)
- CLDN7 (claudin 7)
- ABHD2 (abhydrolase domain containing 2, acylglycerol lipase)
- GRIN1 (glutamate ionotropic receptor NMDA type subunit 1)

Gene list: CPC006 THP1 6H-dl-pdmp-64.0
